# PA-64-LE28_1uM

Organism: Homo sapiens
Source: Harmonizome dataset NIBR DRUG-seq U2OS MoA Box Gene Expression Profiles
Set type: drug perturbation
Association: gene-drug perturbation associations by differential expression of gene following drug perturbation
Measurement: gene expression by RNA-seq

Dose=1uM, BN-82451, Lipid Peroxidation Inhibitors;Cyclooxygenase (COX) Inhibitors;Antioxidants;Sodium Channel Blockers targeting PTGS1, PTGS2, SCN1A, SCN2A, SCN3A (Novartis, 9905090)

Increased expression (17):
ZSCAN5B, MLF2, MYL12B, MT1E, NDUFC2, RPL18A, RPS3, NDUFA9, RPLP1, ATOX1, LOC112694756, MICALL1, CALR, POLR2E, EIF6, PTGES2, CST3

Decreased expression (15):
RPL11, NFKBIA, RXYLT1, MYL6, RPS14, ZNF740, VIM, ARF6, RBPJ, PPDPF, MAGED1, LRRC37B, CDC20, HRNR, LSG1

Link: https://pubchem.ncbi.nlm.nih.gov/compound/9905090
